Gene list: Cinchonidine
Species: Homo sapiens
Database: Enrichr library LINCS L1000 Chem Pert Consensus Sigs
Set type: genes differentially expressed after treatment with a drug or compound
Resource: https://maayanlab.cloud/sigcom-lincs/#/Download

Up-regulated or higher (246):
ABCC1, ABHD3, ABHD6, ACKR3, ADARB1, ADIRF, ADM, ADO, AGAP1, AKR1C1, AKR1C3, ALDH4A1, ALDOA, ALOX12, ALOX15B, ANKRD27, ANO3, APOLD1, ASB9, ASMTL, BACE2, BICD2, BMX, CA9, CAMKK2,
CCDC86, CCNG2, CCP110, CD1B, CD1E, CD93, CD99, CDA, CFD, CGA, CHD1L, CHMP6, CKS2, CLEC2B, CLTB, COBLL1, COL11A1, COL16A1, COL4A2, COL9A3, COMP, COX7B, COXFA4L2, CPT1A, CRKL,
CSF2RB, CSK, CSTA, CTNND1, CTTN, DDN, DENND2D, DGKZ, EFHD2, EHBP1L1, EIF3B, EIF4G1, EMP2, ENO1, ENO3, EPHB6, ERBB3, ERG, ERO1A, EVI5, EVL, EXOSC4, FABP7, FAM162A, FGFR3,
FHOD3, FLNB, FN1, FOXJ3, FRAT2, FRZB, FTH1, GABPB1, GADD45A, GATA2, GATA6, GCLM, GLRX2, GPC1, GTSE1, HJURP, HMGCS2, HMOX1, HOOK2, HPRT1, HS3ST2, HSPA6, ID1, ID2, IDE,
IER5, IGFBP6, IGSF3, IL18, IMPA2, INPP5A, IPO13, ITPR1, JAG2, KANK1, KCNE4, KDM3A, KIF13B, KIF2C, KLC2, KLHL21, KMT5B, KRT15, KYNU, LAMB1, LIMCH1, LMO2, LRP5, LRP8, LRRC15,
LYN, MACROD1, MAD1L1, MAFB, MAGEA12, MAGEA3, MAGEA6, MAL, MALL, MAP2K1, MAP7, MB, MBOAT7, MCAM, MCTP1, MCUR1, MLLT3, MPC2, MPRIP, MRTFB, MSMB, MT1M, MYBPC2, NACC2, NCOR2,
NDRG1, NELL2, NOTCH1, NPL, NRCAM, NRGN, NSMF, NUAK1, P4HA1, PCDH17, PCOLCE2, PDE2A, PDGFA, PDK3, PFDN4, PFKP, PGK1, PHACTR1, PIEZO2, PIR, PKP1, PLIN2, PLXND1, PMM2, PMP22,
POPDC3, PPFIA1, PPP1R26, PPP1R3C, PRKCH, PTK2B, PTPN3, RABEP1, RAD23B, RAP1GAP, REXO5, RNF216, RPA2, RTN2, RUNX3, RXRA, SCARB1, SERPINB5, SERPINF1, SFRP4, SH3GLB2, SH3TC1, SLC16A5, SLC20A1, SLC27A3,
SLC29A1, SLC35A3, SLC37A4, SLC38A1, SLC39A4, SLIRP, SMAD6, SMAD7, SMC1A, SNCA, SNX7, ST6GALNAC2, STK10, STK25, STX3, STXBP2, SWAP70, SYNGR2, TACC3, TENM1, TENT5A, TFF1, TGFA, TGFBR2, THSD7A,
TIMP3, TNNT1, TNS3, TP63, TPD52, TRIM28, TXN, TXNDC9, TXNRD1, TYMP, TYMS, UAP1L1, UBA1, USP7, UTP14A, VANGL1, VWF, WDR7, WSB1, YBX1, ZMIZ1

Down-regulated or lower (248):
A2M, ABCA8, ACAT2, ADA2, ADAMDEC1, ADAMTS5, ADAT1, ALAS1, ALCAM, ALOX5AP, ANKRD49, ANXA1, ANXA3, AOX1, APOL1, AREG, ATF3, ATP6V0E2, ATRAID, AUTS2, AZU1, BAALC, BAMBI, BDNF, BEX1,
BIRC2, BIRC3, BMI1, BTG3, C1R, C1S, C3, C7, CA2, CAMK2N1, CCL4, CCN2, CCNB1IP1, CD200, CD44, CD53, CD69, CD81, CDCA4, CDH1, CDK14, CEBPZ, CEMIP2, CETN2, CFDP1,
CHI3L1, CITED2, CLIC5, CNIH3, COPS7A, CPA3, CRABP1, CRIP2, CTSC, CTSG, CXCL10, CYP1A2, CYP51A1, DAXX, DAZAP2, DCUN1D4, DEFB1, DHRS7, DLG5, DLK1, DRAM1, DRC9, DUSP5, DUSP6, DYNC2H1,
EIF1B, ELF5, ENPP4, EPCAM, ERAP2, EREG, ERG28, ERGIC3, EXPH5, EYA2, F13A1, FAM171A1, FBN2, FGF13, FGF9, FLRT3, FMO2, FZD6, GABRP, GDPD5, GEM, GLIPR1, GLO1, GLRB, GNAI1,
GPD1L, GPM6A, GPR171, GPR183, GRAMD2B, GRB7, GREM1, GRIA2, GSAP, GSDME, GSTK1, GTF3A, GYPC, HBEGF, HMGCR, HNMT, HOXB6, HOXB7, IFI27, IFITM1, IFT57, IKBKE, INAVA, IRF8, IRS1,
ISG20, KAT2B, KAZN, KCTD14, KRT16, KRT18, KRT19, KRT7, KRT8, LAMC2, LAPTM4B, LGALS3BP, LPAR6, LRRC17, LTB, LTBP1, MAPKAPK2, MEIS1, MELK, MMP1, MMP3, MMP7, MSMO1, MST1, MXRA7,
MYBL1, NAP1L3, NFAT5, NFATC3, NPIPB3, NR4A2, NUPR1, NUTF2, OAT, OPTN, ORM1, P4HTM, PBXIP1, PDE4B, PDGFRA, PEG10, PEG3, PHLDA1, PLAC8, PLAT, PLAU, PLAUR, PNKP, PON2, PPP1R9A,
PRKD3, PROM1, PRR15L, PRUNE2, PTPRZ1, RAB13, RBM34, RBMS1, RBP1, REEP5, REXO2, RFC4, RGCC, RGS1, RNASET2, RND2, RNF167, RRAS2, S100A10, SACS, SAR1B, SCGB1D2, SCGB2A1, SDHD, SEC62,
SELENBP1, SELENOP, SEPHS1, SERINC5, SERPINA5, SERPINB9, SERPING1, SESN1, SFRP1, SGCE, SLC22A4, SLC26A2, SLC4A1, SLC4A4, SLPI, SOBP, SORL1, SOX11, SOX9, SPARC, SPARCL1, SPOCK2, SPON1, SRGN, STOM,
TM7SF2, TMEM100, TMEM106B, TMEM231, TMX4, TNC, TNFSF10, TOB1, TOX3, TSPAN5, TSPAN8, TUBA1A, TUBB2A, UBE2J1, VGLL4, VIM, VSNL1, WFS1, WNT5A, WT1, ZFP36L1, ZNF331, ZW10
